Organism: Homo sapiens
Source: Harmonizome dataset LINCS L1000 CMAP Chemical Perturbation Consensus Signatures
Set type: small molecule perturbation
Association: gene-small molecule associations by differential expression of gene following small molecule perturbation
Measurement: gene expression by L1000 assay

Increased expression (386):
PDIA5, SCN9A, IL4, TRMT9B, IL2RG, TMC5, PRMT8, NOS3, PTK2B, NR0B1, POU6F2, SERHL2, IL17A, DLG2, CNGB1, PHF11, SRPK2, MTNR1A, PRPF40A, SEMA3D, RAB11FIP1, GPER1, ADARB2, TPRA1, SERPINB9,
PSD4, CRYBA1, GFI1, PCDHA6, ARL8B, EPHA7, ITM2B, PHACTR2, TALDO1, CTNND2, GFI1B, VCX2, CPAP, GUCA1A, CYP17A1, PIP5K1B, RGR, HCLS1, NCKAP1L, GJA1, SREK1IP1, HOXB5, OPN3, SCAI, EPCAM,
ARAP2, IRGC, RHOA, NCBP3, LRRN3, TMEM156, HYAL4, KIF11, NKX2-5, NXT2, MAP7D3, IPO5, RARS2, KLHL9, PPP1R13B, LRRC59, RNF19A, IL36RN, AANAT, TADA2A, ANKRD12, EDNRA, KCNC1, PCDHA2, NRG2,
DLG1, SIT1, TPD52, TCF4, PRND, RALGDS, SPINT2, SIRPG, TCL1A, ZNF154, NEBL, ZBTB33, NCOA3, PTTG2, GNB1, FOXB1, CRYGA, TERT, KIF22, ADAM20, PLEKHS1, ELMO1, SNAPC3, CNNM1, HTR5A,
CASP7, SMPD3, LDHAL6B, NUDT9, CCP110, MYO16, OSM, KAZN, AZU1, TNMD, CD59, ACAP1, ZDHHC13, CSNK2A1, CD27, RASGRF1, EXOSC1, NXF3, SLC12A5, MGAT4C, TNP1, IKBKE, POU2AF1, ZNF671, H2AP,
ERLIN2, ZC2HC1A, WFDC1, BRCA2, ICAM3, CDHR2, ST3GAL5, GRIN2A, P2RY10, SPAG4, DLX5, EPHA5, CFL1, GABRA6, CACNG3, XIC, MED1, GANAB, PTPN22, CD79A, SH3PXD2A, NDUFV1, FAM3C, GABRA1, CLUL1,
ADM, TMEM35A, TRAF3, CST8, PCDH9, NAALADL1, JCHAIN, MAPKAPK2, VSTM4, SLC6A20, KLF10, DUSP22, MED13, ATP1B4, MAGEL2, MED4, CERT1, NPLOC4, GFRA2, DNAJC28, SUGP2, TRIM36, TOGARAM1, PLA2G3, PDHX,
LTB, PGGHG, TPP1, MARK3, SLC25A31, TSSK2, TOP1, ITGA8, CKAP5, FCRL2, CAMK1G, TREH, RAB2A, IL36G, CDC25B, RB1, ACP5, TOR4A, CCL25, SMARCD3, ITGB6, HNRNPM, ASH2L, ZC2HC1C, ZNF804A,
NRIP3, MRPL4, LYPLA1, GALC, FOCAD, MPIG6B, PRKCZ, MYH3, SOCS3, ACSBG2, LY9, MYH13, ATP7A, RBMS3, DDHD2, RNASE2, NCOA1, PARP11, SLC25A22, KCNIP2, LRCH4, YBX2, ATXN2L, TSHR, CDKL2,
ZNF280B, BMP5, CERS4, SLC5A1, SUB1, CDCA4, ATP2A3, DNAJC8, UCHL3, CNTN6, HSPH1, EPHB6, ALDOC, KRT9, VPS35L, CHST2, IKZF1, FBN2, EZR, RNF170, IKZF3, CPED1, TBX10, CA6, AVPR1A,
CDKL1, RC3H2, RBM14, EDEM1, ING3, RNH1, PRTN3, EFHD1, PLK4, SLC1A6, RBM23, POMT1, PDE1B, IQSEC1, SIGIRR, DPY19L1P1, GATA1, MUC1, ACR, KIAA0319, OCM2, GRP, HOXB2, NUDT15, ODF1,
IL3, FNDC11, RALGPS1, KIAA0040, CCDC106, SPIN1, ADRB1, CCL8, RAB30, HTR7P1, ARPP21, SLC9A7, CCN2, OMG, TG, ACTL7B, LDHA, ADAM9, PIGR, SNCB, PAPOLA, TCL6, LRP5L, HSD17B12, AP2B1,
PBOV1, NUCKS1, MICU2, NABP1, ABCA7, ITGB1BP1, CAAP1, VWA5A, ZBBX, SYNGR4, SDCBP, CABYR, GAST, JPH3, PRAMEF11, MRPS31, TSPAN9, MAPK13, ZFR2, EHD1, FUT7, ZNF41, KIF24, OR10C1, TRPM6,
YWHAZ, PRKAR2B, XPOT, SPEF1, RAB21, GRIN2D, CREB3L2, MADCAM1, GEMIN8, TCEA1, CKAP2, ELMO3, TPSD1, MYO5A, NNAT, CDR1, KCNJ14, PARM1, ADCYAP1R1, PRM1, PGAM1, PRKAR1A, MED9, CMKLR2, SLC37A1,
PTDSS2, GNAT3, SERGEF, UBE2M, BMP3, CFAP46, DIO2, IFNA5, TCIM, KLF8, BAZ2A, FGFR4, PLCH1, NIPAL3, THOP1, ZNF589, TFAM, GSTA1, CCDC186, GNLY, DIRAS2, CDS1, GABRG3, IGLL1, CHFR,
BCOR, PREPL, PLAU, NEUROD2, ABCA5, CACNG2, SS18, YY1, SPAG1, RIMS3, EMILIN2

Decreased expression (376):
RGSL1, BBS4, NPRL2, TRIT1, SPTLC2, SLC12A8, DHX35, AXIN1, LRIG2, ULBP1, TSHZ2, GRM6, SNAP25, USP10, MT2A, MKS1, ZFHX3, PDLIM5, C1orf50, APEX1, DFFB, ARSL, RPS3, DRICH1, PPP1R3A,
MINDY1, CCDC33, GPATCH4, PEX12, KCND1, SMAGP, DYNLT3, FAM90A1, PIK3C2B, RAPGEFL1, DTWD1, MYCL, FHL3, RACK1, TAAR2, POLR1HASP, MRM2, ZFHX2, DDX21, PNPLA3, TIAM2, EPS8, ABCC9, PAXBP1, THAP11,
TRAF5, METTL25B, FLT4, THEM6, SLC29A3, SLC30A3, CNTLN, AASS, ENOX1, C19orf53, SESN1, CASQ1, ARMC9, DPH5, TRAPPC12, VRTN, UTP11, UNC119, PMFBP1, IFT27, UPK2, DDX1, RMND1, PCBP1, RTCB,
IFIT2, GUCY1A2, TCTN1, FN1, GTF2IRD1, RHBDF2, HNRNPL, TOP3A, KRTAP5-8, RNF24, MT1X, TIMP3, ZNF281, BCL2L14, OPRL1, ATF7, SCNM1, KRABD4, TAAR5, PLN, ADO, OR10H3, RPL14, IARS2, ACTMAP,
TMPRSS5, AMOT, BNC2, GJC1, MRPL39, FOXN3-AS2, TMEM186, HPGDS, SPARC, ERCC4, ACVR2A, ABCB1, PSMB1, NOCT, PROZ, ABI3BP, OR2S2, URB1, BCHE, NOS2, PRMT2, DNMT3A, LINC00667, PATZ1, NAE1,
ZNF197, UNG, C14orf132, ZMAT5, GPR161, IFFO1, SETBP1, BFAR, FBXL4, LDB1, RRAD, USP29, RNF128, XAB2, MBD5, ARHGEF38, SPOP, SLIT2, PTGFR, USP49, ZHX3, HK1, GSTM4, NPDC1, BBS10,
SLCO2B1, PRKCA, YWHAB, MYOZ3, NALF2, RBBP8, LUZP4, GPR176, SGCG, GRIN2B, DZIP1, CC2D2B, RPS5, CHD2, OR1F1, ZW10, CCDC51, CCT8L2, SEC14L1P1, KCNA10, SMPD2, PUF60, TRPC1, MACROH2A1, BTN1A1,
CEP68, DUSP2, SPEG, SEZ6L2, THNSL1, ALG12, ENTREP2, SCAMP5, KCNF1, TAF5L, KANSL2, EMX2, DDO, HNF4A, CALHM2, BICC1, MTCL2, C7, LIPT1, OCEL1, FGGY, SAP30, NR2C1, POGLUT2, ZNF239,
C11orf24, LINC00652, COQ8A, PRKX, CPN1, SF3B5, IGSF9B, UCK2, CLCN1, ADCY6, CDC42EP2, EIF3D, ZNF816, LMO2, YBX1, BACE2, DYNLRB1, CCDC181, ZNF623, FGF23, CRTAC1, SLC4A7, TLCD3A, TRIM48, DYRK2,
MYO9A, PRDM12, SVIL, PGM3, FAM222B, CDC123, PPP1CB, USP36, LAD1, MYH7, ABCD4, DDX19A, IRGQ, PRRG1, ASCC2, DAP3, EFR3B, SNUPN, KCNG1, JAM2, DHX38, MASP2, TSPAN4, GATAD1, MPG,
DEXI, ZKSCAN3, RNFT2, APOL5, GYPC, MYL3, TMEM243, ZNF141, TOX, TNFSF18, TAS2R3, CDK5RAP1, CYFIP1, PLXNB3, KHSRP, SNRPB2, KALRN, EPHB2, ZDHHC14, FAM153A, SLC2A6, POGLUT1, TNFRSF8, NOP2, ART4,
SFSWAP, TMOD1, PSMA2, SSX7, CTNND1, ABCB4, HJURP, POLR3D, HMGXB3, SLC5A4, CMKLR1, ARHGAP32, PIK3R2, HEG1, CTSF, CLN5, DHODH, INHBC, RAB13, SLC9A8, RYR3, ZNF324, CUTC, ANO2, DST,
SEPTIN10, ANXA9, PSMC4, NANOG, SLC12A3, ALS2CL, RPL19, NHEJ1, YIPF2, FOXG1, UBE2V1, AIRIM, BLVRA, KLHL23, ZNF250, STAP2, SYT11, ARIH1, NDRG2, OR6A2, PLK3, H4C1, SFRP5, OXA1L, OR3A3,
MTMR8, PTPRS, EDIL3, GOSR2, PLA2G12A, GCAT, SCG5, PLSCR4, C1QL1, KCTD3, CXCL12, MTR, MYH7B, REV3L, RPL6, MAP3K7CL, AIP, GOLGA6A, PSMA5, UPK3B, TMCO6, PIGC, ASPHD1, ANKRA2, NOTCH4,
TFAP4, PFDN2, SF3A2, RXYLT1, CD33, RPL27, BOLA1, AGRP, MRPS11, PIGL, IGFBP7, MDM2, CLDN17, SSR2, MS4A4A, ENOPH1, TACC1, PDHB, UBE2D4, FOXJ3, GNG5, HHLA1, DRD2, GALNT12, CHST3,
SP110

Set: docebenone
